# ganciclovir-3030

Organism: Homo sapiens
Source: Harmonizome dataset CMAP Signatures of Differentially Expressed Genes for Small Molecules
Set type: small molecule perturbation
Association: gene-small molecule associations by differential expression of gene following small molecule perturbation
Measurement: gene expression by microarray

Increased expression (99):
- ACTG2 (actin gamma 2, smooth muscle)
- ADCK2 (aarF domain containing kinase 2)
- ADCY10 (adenylate cyclase 10)
- ADIRF (adipogenesis regulatory factor)
- ADORA1 (adenosine A1 receptor)
- APOA4 (apolipoprotein A4)
- APPBP2 (amyloid beta precursor protein binding protein 2)
- AQP1 (aquaporin 1 (Colton blood group))
- AQP4 (aquaporin 4)
- ARAP1 (ArfGAP with RhoGAP domain, ankyrin repeat and PH domain 1)
- ARHGAP33 (Rho GTPase activating protein 33)
- ARHGAP35 (Rho GTPase activating protein 35)
- AURKA (aurora kinase A)
- CAMK4 (calcium/calmodulin dependent protein kinase IV)
- CAMKK2 (calcium/calmodulin dependent protein kinase kinase 2)
- CCDC85B (coiled-coil domain containing 85B)
- CD163 (CD163 molecule)
- CDHR5 (cadherin related family member 5)
- CLCA1 (chloride channel accessory 1)
- COL10A1 (collagen type X alpha 1 chain)
- COLQ (collagen like tail subunit of asymmetric acetylcholinesterase)
- COMT (catechol-O-methyltransferase)
- CRABP2 (cellular retinoic acid binding protein 2)
- DCX (doublecortin)
- DDO (D-aspartate oxidase)
- DGKQ (diacylglycerol kinase theta)
- DLK2 (delta like non-canonical Notch ligand 2)
- DUSP4 (dual specificity phosphatase 4)
- EFNA3 (ephrin A3)
- ENDOD1 (endonuclease domain containing 1)
- EPHA5 (EPH receptor A5)
- EPX (eosinophil peroxidase)
- EYA3 (EYA transcriptional coactivator and phosphatase 3)
- FBLN1 (fibulin 1)
- FBXO40 (F-box protein 40)
- FERMT1 (FERM domain containing kindlin 1)
- FRMD4A (FERM domain containing 4A)
- FZD10 (frizzled class receptor 10)
- G0S2 (G0/G1 switch 2)
- GFPT2 (glutamine--fructose-6-phosphate transaminase 2)
- GLRA3 (glycine receptor alpha 3)
- GNPTAB (N-acetylglucosamine-1-phosphate transferase subunits alpha and beta)
- GRK2 (G protein-coupled receptor kinase 2)
- GRM1 (glutamate metabotropic receptor 1)
- GSG1 (germ cell associated 1)
- HCN4 (hyperpolarization activated cyclic nucleotide gated potassium channel 4)
- HFE (homeostatic iron regulator)
- HOXB7 (homeobox B7)
- HSPB8 (heat shock protein family B (small) member 8)
- HYI (hydroxypyruvate isomerase (putative))
- IL23A (interleukin 23 subunit alpha)
- IL3RA (interleukin 3 receptor subunit alpha)
- ITGB4 (integrin subunit beta 4)
- KCNE2 (potassium voltage-gated channel subfamily E regulatory subunit 2)
- KCNH1 (potassium voltage-gated channel subfamily H member 1)
- KCNJ3 (potassium inwardly rectifying channel subfamily J member 3)
- KCNK10 (potassium two pore domain channel subfamily K member 10)
- LAMB2 (laminin subunit beta 2)
- LILRB2 (leukocyte immunoglobulin like receptor B2)
- LINC03124 (long independently transcribed non-coding RNA 3124)
- LOC730101 (uncharacterized LOC730101)
- LOX (lysyl oxidase)
- MAN1A2 (mannosidase alpha class 1A member 2)
- MPPE1 (metallophosphoesterase 1)
- MSH4 (mutS homolog 4)
- NOP16 (NOP16 nucleolar protein)
- NR2F2 (nuclear receptor subfamily 2 group F member 2)
- NRP2 (neuropilin 2)
- NXPH3 (neurexophilin 3)
- OLIG2 (oligodendrocyte transcription factor 2)
- PDLIM4 (PDZ and LIM domain 4)
- PIERCE1 (piercer of microtubule wall 1)
- PLAAT2 (phospholipase A and acyltransferase 2)
- PLCG1 (phospholipase C gamma 1)
- PLP1 (proteolipid protein 1)
- PLXNB2 (plexin B2)
- PPARA (peroxisome proliferator activated receptor alpha)
- PPP1R37 (protein phosphatase 1 regulatory subunit 37)
- PTPRN2 (protein tyrosine phosphatase receptor type N2)
- RARB (retinoic acid receptor beta)
- REPS2 (RALBP1 associated Eps domain containing 2)
- RNF17 (ring finger protein 17)
- SAGE1 (sarcoma antigen 1)
- SEC61A2 (SEC61 translocon subunit alpha 2)
- SIGLEC7 (sialic acid binding Ig like lectin 7)
- SLC13A1 (solute carrier family 13 member 1)
- SLC16A3 (solute carrier family 16 member 3)
- SLC16A5 (solute carrier family 16 member 5)
- SLC7A8 (solute carrier family 7 member 8)
- SRC (SRC proto-oncogene, non-receptor tyrosine kinase)
- TACSTD2 (tumor associated calcium signal transducer 2)
- TBC1D1 (TBC1 domain family member 1)
- TBL1Y (transducin beta like 1 Y-linked)
- TIMELESS (timeless circadian regulator)
- TNIK (TRAF2 and NCK interacting kinase)
- TP53I11 (tumor protein p53 inducible protein 11)
- UNC5B (unc-5 netrin receptor B)
- ZNF639 (zinc finger protein 639)
- ZNF646 (zinc finger protein 646)

Decreased expression (98):
- ABCC2 (ATP binding cassette subfamily C member 2)
- AOPEP (aminopeptidase O (putative))
- ARHGAP10 (Rho GTPase activating protein 10)
- ARHGEF26 (Rho guanine nucleotide exchange factor 26)
- ASPSCR1 (ASPSCR1 tether for SLC2A4, UBX domain containing)
- BBS7 (Bardet-Biedl syndrome 7)
- BTF3P11 (basic transcription factor 3 pseudogene 11)
- C1orf159 (chromosome 1 open reading frame 159)
- C1orf56 (chromosome 1 open reading frame 56)
- C5 (complement C5)
- CBLIF (cobalamin binding intrinsic factor)
- CDR2L (cerebellar degeneration related protein 2 like)
- CENPO (centromere protein O)
- CHRNA5 (cholinergic receptor nicotinic alpha 5 subunit)
- CROT (carnitine O-octanoyltransferase)
- CRYBG3 (crystallin beta-gamma domain containing 3)
- DCAF17 (DDB1 and CUL4 associated factor 17)
- DNAJC1 (DnaJ heat shock protein family (Hsp40) member C1)
- DNMT3B (DNA methyltransferase 3 beta)
- EDAR (ectodysplasin A receptor)
- EEIG1 (estrogen-induced osteoclastogenesis regulator 1)
- ELAVL3 (ELAV like RNA binding protein 3)
- EPHB6 (EPH receptor B6)
- ERCC4 (ERCC excision repair 4, endonuclease catalytic subunit)
- ERCC6 (ERCC excision repair 6, chromatin remodeling factor)
- FBXL7 (F-box and leucine rich repeat protein 7)
- FER (FER tyrosine kinase)
- FGF23 (fibroblast growth factor 23)
- GABRA2 (gamma-aminobutyric acid type A receptor subunit alpha2)
- GCH1 (GTP cyclohydrolase 1)
- GLRA1 (glycine receptor alpha 1)
- GPC3 (glypican 3)
- GPR3 (G protein-coupled receptor 3)
- H2AC14 (H2A clustered histone 14)
- H2AC17 (H2A clustered histone 17)
- H3C8 (H3 clustered histone 8)
- HOXC8 (homeobox C8)
- HSPB6 (heat shock protein family B (small) member 6)
- IFIT1 (interferon induced protein with tetratricopeptide repeats 1)
- KIF23 (kinesin family member 23)
- KIF3B (kinesin family member 3B)
- KLHL36 (kelch like family member 36)
- KRT31 (keratin 31)
- LIG4 (DNA ligase 4)
- LIME1 (Lck interacting transmembrane adaptor 1)
- LINC00597 (long independently transcribed non-coding RNA 597)
- LOXL3 (lysyl oxidase like 3)
- LYPLA2P1 (LYPLA2 pseudogene 1)
- MAP3K8 (mitogen-activated protein kinase kinase kinase 8)
- MCPH1 (microcephalin 1)
- MKRN3 (makorin ring finger protein 3)
- MPZ (myelin protein zero)
- MTSS2 (MTSS I-BAR domain containing 2)
- NCS1 (neuronal calcium sensor 1)
- NEK11 (NIMA related kinase 11)
- NFE2L3 (NFE2 like bZIP transcription factor 3)
- NIPAL2 (NIPA like domain containing 2)
- NME8 (NME/NM23 family member 8)
- NT5DC3 (5'-nucleotidase domain containing 3)
- NXPE3 (neurexophilin and PC-esterase domain family member 3)
- OR2F1 (olfactory receptor family 2 subfamily F member 1)
- OR7E47P (olfactory receptor family 7 subfamily E member 47 pseudogene)
- PCK1 (phosphoenolpyruvate carboxykinase 1)
- PELP1 (proline, glutamate and leucine rich protein 1)
- PGP (phosphoglycolate phosphatase)
- PLAT (plasminogen activator, tissue type)
- PMP22 (peripheral myelin protein 22)
- PRB3 (proline rich protein BstNI subfamily 3)
- PROCR (protein C receptor)
- PRSS53 (serine protease 53)
- RAB17 (RAB17, member RAS oncogene family)
- RAC3 (Rac family small GTPase 3)
- RGL1 (ral guanine nucleotide dissociation stimulator like 1)
- RGP1 (RGP1 partner of RAB6A GEF complex)
- RIN1 (Ras and Rab interactor 1)
- RIN2 (Ras and Rab interactor 2)
- RPRD2 (regulation of nuclear pre-mRNA domain containing 2)
- SALL2 (spalt like transcription factor 2)
- SGMS1 (sphingomyelin synthase 1)
- SLC17A2 (solute carrier family 17 member 2)
- SLC3A1 (solute carrier family 3 member 1)
- SLITRK5 (SLIT and NTRK like family member 5)
- SPACA9 (sperm acrosome associated 9)
- SULT1B1 (sulfotransferase family 1B member 1)
- SURF2 (surfeit 2)
- SYTL2 (synaptotagmin like 2)
- TANC2 (tetratricopeptide repeat, ankyrin repeat and coiled-coil containing 2)
- TBX19 (T-box transcription factor 19)
- TFAP4 (transcription factor AP-4)
- TLR6 (toll like receptor 6)
- TRAF2 (TNF receptor associated factor 2)
- TRPC5 (transient receptor potential cation channel subfamily C member 5)
- ZBED1 (zinc finger BED-type containing 1)
- ZNF484 (zinc finger protein 484)
- ZNF493 (zinc finger protein 493)
- ZNF76 (zinc finger protein 76)
- ZNF862 (zinc finger protein 862)
- ZXDB (zinc finger X-linked duplicated B)
